Organism: Homo sapiens
Source: Enrichr library L1000 Kinase and GPCR Perturbations
Set type: genes differentially expressed after knockdown, knockout, mutation or overexpression of the named gene
Resource: https://clue.io/

Up-regulated or higher (300):
NEUROG3, PDE6C, CLDN14, SOX4, C10orf95, GCM2, BAMBI, E4F1, GLI1, BMP3, MFAP3L, FOXD2, WDR59, FASLG, PCDH11X, RPS20, DNAH6, GNAT1, KCNK13, DCAF13, RAB3GAP1, FER1L4, H4C7, SNTG2, CIAO3,
TLL1, CDK13, SLC26A10P, GIPR, OMP, FEM1B, C3orf36, HIC1, SEC31B, RPL13A, SIGLEC8, LOC100506935, CRYGB, SLC38A3, FAM182A, GLRA1, CHRNA4, CPVL, SLC4A10, PBRM1, GAPDHS, DOCK6, SEC14L4, NRDE2, OSGIN2,
TACR1, RPS13, BAZ2B, HDLBP, FGF8, ASIC4, FOXN1, GFRA2, RARS2, CRHR2, KLK15, MYO7B, LOC145678, BTNL2, SETD1A, PPIEL, DELEC1, MAPKAPK5-AS1, TIGD6, NIN, HTR7P1, BRD7P3, TMCO6, ABCC9, RPLP0,
APC2, KNL1, PCDHGA11, ZNF343, SP3P, TCF25, MPIG6B, ZNF234, CAPN10, OR3A3, ZNF81, RGS12, FCGR1A, FOXD3, RPS12, CRACDL, SIGLEC7, PLEKHH3, HEXA-AS1, LOC729799, C13ORF41, H2BC3, GABARAPL3, TM9SF2, LARGE1,
ZNF787, PABPC1, EXTL1, FGF22, MAP2K5, PLEC, LFNG, SLC19A4P, HNF1A, PDGFB, NEK1, BPESC1, BEST1, RASA3, OTUD7B, SMG7-AS1, SLC9A3, MAPK4, STX4, DCAF4, RXFP3, BCO1, CC2D1A, AFDN, JAK3,
RAVER2, NDUFB7, HSD17B14, LGALS4, DOP1A, NFKB2, RBP3, BRSK2, ADAMTS9, RAI1, ULBP1, H3C1, XCR1, HNF4A, RPL3, NFKBIL1, URB1, IKZF4, VENTXP1, PARP4, POU3F4, ZBTB33, H4C13, CADM4, PPIL6,
NEU2, TRPV5, SRRM2, ATP8B3, BMP8A, PDIA2, TNXB, FSHR, NTN3, MKRN3, ZXDB, NPBWR2, ADGRD2, H2BC13, LZTS1, GJA9, PTH, OR10C1, PIWIL2, HEXA, OR2F2, WNT6, C5AR2, ROBO4, GPR37L1,
FOXL1, CCDC40, TRAV8-3, KRTAP4-7, HTR1D, TSR3, FOXO4, IFNA21, LRRC23, RABEP2, ZNF440, DRD3, PPY2P, BOK, ATXN2L, RPS29, CHST8, NPVF, ATP2B3, AP4E1, QPCTL, RPL37, EDA, SLC25A42, LOC57399,
TAOK2, GSC2, CTAGE11P, CBLB, TP53AIP1, NR2E3, LRP2BP, OR10H2, POU3F1, NRP2, AMELX, CHMP6, AMELY, SLC2A4, RNF41, SNRNP200, NECTIN1, KLHL36, HR44, XIAP, HOXA3, CDKL5, OR3A2, TTTY2, CDH9,
PRDM9, KRT19P2, RPS6, BRAP, SLC35A1, GHSR, MCOLN1, ADCY1, P2RX2, NHP2, ZBTB7B, LOC100287483, MTRF1L, COPE, GPR135, PTGER3, ATXN3L, FRAS1, IGH, MGAT5, ZNF674, BTBD18, INTS3, MUL1, ZNF80,
RBM6, GABRQ, GARNL3, TRMT44, ELOA2, SQSTM1, SP4, TUB, GUCY2F, ASCL2, OR2J2, KRTAP5-9, ZNF226, MEAK7, MCOLN3, LOC1720, GNRH1, KIF24, TPT1, MOK, TLX2, PTPRS, CNTN6, ZNF41, ATF7IP2,
WDR7, SLC26A1, ACOXL, OR7A10, ST8SIA2, SEC14L3, NPY5R, FLJ13224, PYGO1, SMARCD2, CRX, CCDC186, RPS16, CFAP410, POU3F3, HLA-DOA, YJU2B, ABCB8, FSCN2, GDNF, SLIT1, LINC01711, NOX5, TAS2R9, OR3A1

Down-regulated or lower (300):
ABCA11P, ACRV1, ACTL7B, ADAM18, ADAM20, ADAM22, ADAMTSL4, ADARB2, ADCK2, ADD1, ADGRF1, AKAP4, AKAP5, ANKRD26, ANKS1B, ANP32A, AP4S1, ARHGAP1, ARHGAP45, ARHGAP5, ATF7, ATG10, ATP6V0A2, ATXN8OS, AURKA,
AURKC, AZGP1P1, BAHD1, BCAP29, BIRC5, BLMH, BLVRA, BRAF, BRCA1, BRD3OS, BTBD7, C5, C9orf40, CACNA1G, CALCR, CCDC87, CCHCR1, CCND3, CDADC1, CDC14B, CDC20, CDC45, CDC5L, CDC6, CDCA8,
CENPO, CENPS, CHAF1A, CHAF1B, CHRND, CIZ1, CLUL1, CNGB3, COX10, COX7C, CPS1-IT1, CST8, CXCR1, CYLC2, DBR1, DCLRE1B, DCTN3, DCUN1D4, DENND2D, DIDO1, DMAC2L, DNAH3, DNM1, DPF3, DPY19L2P2,
DUT, E2F1, EFCAB14, EFR3B, EIF2B3, ELAC1, EXOG, F2RL3, FAM204A, FAM66D, FANCA, FBXO40, FKTN, FLOT1, FN3KRP, GABRA3, GH2, GINS2, GINS3, GOSR2, GPR75, GRIA4, GRK4, GRM1, GTF2A2,
H2AX, HABP4, HCG4B, HERC3, HMGCR, HNRNPU, HSPA8, HYDIN, IER3, IFNA6, IFT122, IGHG1, IKBKB, IZUMO4, JPT2, KDM4D, KIAA0319, KIF11, KIF20B, KIF2A, KIF2C, KIR3DX1, KLHL1, KRT35, KRT38,
KRT84, KRTAP5-8, LDHC, LMO7, LOC100129250, LOC441601, LOC647070, LOXL1, LRRC37BP1, LRTM1, LY6G5C, MADCAM1, MADD, MAGEB1, MAGEB4, MAGOH2P, MAP1LC3C, MATCAP2, MCM2, MCM4, MCM5, MCM6, MDC1, MED27, MED31,
MNAT1, MRPS18C, MSH6, MYCBP, MYO19, NABP1, NACA2, NASP, NELFA, NELFB, NENF, NFKBIB, NFRKB, NOL12, NPHP4, NUP160, NUP214, NUP88, OCLM, ODAD2, OPRM1, OR12D2, OR2B2, OR52A1, OR7E24,
PART1, PAX9, PCDHA2, PCDHGA3, PCLAF, PCNX1, PDE12, PHC3, PHF2, PIAS2, PIDD1, PIK3C3, PKD2L1, PNP, POLD1, POLR2I, POLR3F, POM121L9P, POT1, PPP2R1B, PREX2, PRIM2, PRKACG, PSG11, PSMC3IP,
PSMD5, PTGIR, RAD1, RAD51, RAD51D, RAD54L2, RAE1, RASSF7, RNASEH2B, RNF39, RPA3, RPAIN, RPL23AP53, RPL27, RPL32, RPL7A, RPS10, RPS3A, RPSA, RRP8, S100A13, SAE1, SCIN, SEC22A, SECISBP2,
SENP5, SEPTIN11, SF3B3, SH3GL1, SIVA1, SLC22A14, SLC24A2, SLC25A30, SLC39A9, SLC5A7, SLC6A4, SLC75A1, SMC4, SMG6, SNRPC, SNW1, SNX4, SOCS7, SPATA2, SPN, SPRED2, SPTLC2, SRPK2, ST8SIA3, STAT5B,
STOML1, SURF2, SUV39H1, SYPL1, TAF4, TAF5L, TAFAZZIN, TBC1D19, TBX5, TCP11, TEX10, TEX15, TEX41, TIMELESS, TK1, TMEM62, TMEM97, TMOD2, TNP1, TNP2, TOP3A, TOPBP1, TRAIP, TRGV5, TRPC3,
TSBP1, TTC21B, TUBGCP4, TYMS, TYRO3, UBE3A, UCP1, VPS13A, WDHD1, ZCCHC4, ZCWPW1, ZFP37, ZKSCAN5, ZNF142, ZNF253, ZNF280B, ZNF493, ZNF528, ZNF783, ZNF79, ZNF813, ZNF816, ZNF93, ZPBP, ZWINT

Gene set: LYN knockdown 96h HT29
